Organism: Homo sapiens
Source: Enrichr library LINCS L1000 Chem Pert
Set type: genes differentially expressed after treatment with a drug or compound
Resource: https://clue.io/

Up-regulated or higher (19):
CD74, DICER1, HSPH1, CASKIN2, CLN3, CEP97, MELK, SYNGR3, IGHM, ANKRD12, CD81, PTK2B, TBC1D1, GJB5, AASS, NRG1, IL16, ASB4, EP300

Down-regulated or lower (3):
- BAHD1 (bromo adjacent homology domain containing 1)
- TJP1 (tight junction protein 1)
- ATF7IP (activating transcription factor 7 interacting protein)

Gene list: CPC020 A375 6H-BRD-K85660637-10.0
